Organism: Homo sapiens
Source: Enrichr library LINCS L1000 Chem Pert Consensus Sigs
Set type: genes differentially expressed after treatment with a drug or compound
Resource: https://maayanlab.cloud/sigcom-lincs/#/Download

Up-regulated or higher (245):
ABCA5, ABHD6, ABLIM1, ACTA1, ADA, ADAMTS1, ADPGK, AGR2, AKAP7, ALOX5AP, AMACR, ANXA11, AQP3, ARHGDIB, ARHGEF7, ASRGL1, ATP2B4, ATXN1, AUTS2, BHLHE41, BTN3A1, CADPS2, CALB1, CAMK2N1, CAPG,
CAPRIN2, CCL5, CD84, CD8A, CD99, CDC25B, CDH3, CDK4, CHD7, CHI3L1, CIB1, CIT, CITED2, CLDN10, CMTM6, CNOT2, COG2, CPM, CRYAB, CS, CTSH, CUX1, CYB5A, DAB2, DES,
DHRS7, DICER1, DPP4, DPYSL2, DPYSL3, DTX4, ECHDC2, EDEM1, ELP1, EMX2, ENPEP, ENPP2, EXPH5, FAM13A, FASTKD5, FGF9, FHOD3, FIS1, FLRT3, FLT1, FOLR1, FRY, FXYD2, FXYD3, GALC,
GALNT7, GATA3, GATM, GMPR, GNA14, GNLY, GOLM1, GOLT1B, GPC4, GRB14, GREB1, GZMA, HBB, HMGCS2, HNMT, HOPX, HOXB2, HOXB7, HPGD, HSPB8, ID4, IDH2, IFI16, IFI44, IFI44L,
IFIT1, IFNGR1, IL13RA1, IL1R1, IL2RB, IL32, INAVA, IRS2, ITGAV, ITGB7, JAK1, KAZN, KCNJ16, KDM3B, KIF20A, KLHL41, KRT19, LCK, LCN2, LDHB, LHFPL6, LPP, LRIG1, MACF1, MAL,
MAN1C1, MAP3K5, MAP7, MB, ME2, MEIS1, METTL9, MGLL, MLPH, MME, MOAP1, MOCOS, MRPS2, MSMB, MYL1, NCOA4, NCSTN, NEK7, NEMP1, NFATC3, NGRN, NKG7, NNT, OBSL1, OLFML3,
OS9, PACSIN3, PAEP, PAFAH1B1, PDE4DIP, PDLIM3, PDZK1, PDZK1IP1, PFKM, PGGHG, PHACTR2, PIK3CA, PLCL1, PLK1, PMM2, POLR1D, PRUNE2, PTCH1, PTN, PTPN4, PTPRM, PVALB, QPRT, RADX, RAP2C,
RASGRP1, RCN1, RETREG1, RGCC, RHOBTB3, RNF167, RNF44, RPA1, RPIA, RPP38, RPS6KA2, RTN2, S100P, SCD, SCGB2A1, SCNN1A, SERINC5, SGCB, SINHCAF, SLC1A3, SLC3A1, SLC47A1, SLC4A4, SMAD1, SMPDL3A,
SNTB1, SNX10, SOSTDC1, SPON1, SPRY1, STAT6, STK26, STON1, SULT1C2, SYNE2, SYT1, TACSTD2, TCIM, TFPI2, TIMM9, TJP1, TJP2, TMEM231, TNFSF10, TNIP1, TNNC1, TNNC2, TNNI2, TNNT1, TNS1,
TNS3, TPM2, TRIB2, TRIM22, TSC22D3, TSPAN12, TSPAN31, TSPAN6, TSPAN8, TTC39A, TTN, UQCRC2, USP3, VLDLR, VTCN1, WDFY3, XBP1, ZBTB18, ZDHHC6, ZIC1

Down-regulated or lower (249):
ABCF3, ACSL3, ADAM9, ADRM1, AHCY, AKAP8L, AKR1B10, ALB, AP3S1, APOH, AREG, ARPP19, ASAP2, ASH2L, ASPN, ATG3, ATP13A1, AXL, BBX, BCL2A1, BSG, CDCP1, CDH17, CEMIP, CFD,
CHPT1, CLEC3B, COCH, COL11A1, COL14A1, COL2A1, COL7A1, COL9A2, COL9A3, COMP, COQ8A, CPNE1, CREBL2, CSRP1, CXCL13, CXCL14, CXCL9, CYBRD1, CYP4F3, CYTL1, DDX3Y, DEGS1, DGKZ, DIO2, DKK1,
DMBT1, DNAJB1, DNAJB4, DNAJC6, DNMT1, DPM1, DSP, DUSP1, DUSP7, DYRK3, EBNA1BP2, EFEMP1, EIF1AY, EIF3G, ENPP1, EPCAM, EPN2, FABP1, FBN1, FCGBP, FGFR2, FGL2, FOXF1, FOXG1, FPR1,
FSCN1, FZD10, G6PD, GABRB1, GABRE, GAPDH, GMDS, GNAI1, GPR88, GPRC5A, GPX2, GPX4, GREM1, HAS1, HLA-DMA, HMG20B, HMGA1, HMOX1, HNRNPM, HSD17B10, HSPA1A, HSPA4L, HSPH1, HYI, ICAM3,
IER5, IFI6, IFRD1, IFRD2, IL11, IL6, INHBB, ISLR, ITGA6, KCNAB1, KCNN4, KDM5D, KIAA0930, KLF4, LGALS4, LMO3, LSM5, LSM7, LTBP2, LZTS1, MAGEA1, MAGEA12, MAGEA3, MAGEA6, MALT1,
MAP2K3, MAST2, MCOLN1, MFAP2, MICALL2, MLF1, MMP19, MNAT1, MPHOSPH6, MT1G, NAT1, NDUFB7, NLRP2, NMU, NOSIP, NR2F6, NTRK2, NUPR1, OAT, OAZ1, ODAM, OLFM4, OSBPL10, P3H1, PAK6,
PCK2, PCNA, PCOLCE2, PDE2A, PDLIM4, PEG10, PENK, PGLS, PHACTR1, PIP, PLA2G2A, PLD3, PLPBP, PLPP2, PLPPR4, PNKP, PNPLA6, POLR2L, PPP2R2B, PPT1, PRKCD, PRSS21, PRSS3, PSMB1, PSMD4,
PXMP2, RAB5IF, RBP4, REG1B, RELB, ROBO1, RPS27L, RPS4Y1, RRBP1, S100B, SAC3D1, SCAND1, SCRG1, SDC4, SEM1, SERF2, SERPINA5, SERPINE1, SFPQ, SH3TC1, SLC26A3, SLC2A1, SLC39A14, SLC75A1, SNF8,
SNRPD3, SNRPF, SOBP, SOX9, SQSTM1, SRD5A1, SSBP1, SSX1, STAB1, STXBP2, SV2B, TAC1, TCEAL4, TECR, TF, THBS1, THBS2, TIMP3, TM4SF1, TM9SF2, TMEM158, TMEM45A, TMT1A, TNFRSF12A, TRMT112,
TSPO, TTLL7, TTR, TWF2, TXNRD1, TYMP, TYMS, UAP1, UBE2S, UCHL3, UGDH, ULK1, USE1, USP22, USP9Y, WASHC3, WDR1, WFS1, YME1L1, ZBTB35, ZFHX4, ZNF706, ZNF804A, ZW10

Gene set: SA-426029
